BRD-K40175214_-666_A375_6.0_h_10.0_um
Homo sapiens, Harmonizome dataset LINCS L1000 CMAP Signatures of Differentially Expressed Genes for Small Molecules

Set type: small molecule perturbation
Association: gene-small molecule associations by differential expression of gene following small molecule perturbation
Measurement: gene expression by L1000 assay

Increased expression (42):
SERPINA5, LTBP1, STX1A, SCEL, SFTPB, MOXD1, LUM, RASGRP1, SFTPC, SFRP4, TSPYL5, MAN1A1, TFF1, KRT15, COL15A1, SERINC5, SNHG32, MSLN, NEDD4L, SFTPD, COMP, STAR, ITPR3, MYB, SFTPA2,
TACSTD2, 1060P11.3, SCGB1A1, TFF3, HOPX, LTBP2, RARRES1, EFEMP1, NUPR1, TSPAN8, RNF167, WFDC2, AEBP1, THBS1, TXNIP, DLK1, CD55

Decreased expression (51):
PUF60, TRIM14, CD320, ATP5MC3, PPP1R14B, PXMP2, GBP1, BAG3, ACTN1, LGALS1, CCNB1, STIP1, CDKN1A, FSCN1, FABP4, PGAM1, SLC6A8, HAT1, PROM1, SPARC, CAV1, CYC1, REEP1, CCNE2, SORBS3,
FCGBP, COL4A6, EMP3, JMJD6, PFKP, TUBB6, VDAC1, BAD, UBE2S, DNAJA3, PBX1, HBB, CHGB, ACD, LAMB1, PRNP, FSTL1, SLC52A2, ACOT9, CA12, FABP5, HSPA1A, CSRP2, TGFBI, CDC20,
FHL1
